Gene list: AE-67-FF84_1uM
Species: Homo sapiens
Database: Harmonizome dataset NIBR DRUG-seq U2OS MoA Box Gene Expression Profiles
Description: Dose=1uM, 4-(4-(3-(Trifluoromethyl)phenyl)-2-thiazolyl)benzoic acid, Retinoid RXRalpha Agonists;Retinoid RARalpha Agonists targeting RARA, RXRA (Novartis, 1483724)
Link: https://pubchem.ncbi.nlm.nih.gov/compound/1483724
Set type: drug perturbation
Association: gene-drug perturbation associations by differential expression of gene following drug perturbation
Measurement: gene expression by RNA-seq

Increased expression (139):
HMGA1 RPLP2 APRT IGFBP6 RPS5 UBA52 MFSD2B RPL18 COX8A EIF4EBP1 RPS15 GSTP1 ELF3 NDUFB10 EFHD2 SNX8 RPL18A DNLZ TIMP1 UPP1 SRMS BOP1 PHPT1 NDUFS7 ASL
RNF187 SCAND1 ATOX1 FASTKD4 SNRPA KRT18 HSD17B10 EIF5AL1 TINAGL1 EIF6 MYL2 FAU NAA10 CCT7 C12orf57 NHP2 DHRS3 LSM7 S100A9 UBE2C RPL8 RPL37A LAMTOR4 COX6B1 YDJC
RPS9 METTL26 RPS11 KRT81 CIB1 RPL28 NDUFA11 COX5B ECI1 UQCRC1 RPLP0 NDUFB7 TPM2 CST3 SNRPB GUK1 PDLIM4 POLR2E GNG5 AP2S1 CCNI CENPM PPP4C HSPBP1 ZNRD2
MRPS34 CDC20 NDUFA9 TIMM13 MPG CD70 NOSIP SSNA1 MMP28 LGALS1 RRP9 PPDPF TMEM205 EIF3G FAAP20 CISD3 MTLN METRN ROMO1 KRT8 FBL PES1 ATP5F1D PDZD2 EDF1
MAP2K2 PRPF19 ARL2 TBCB SLC25A6 PSMB6 FAM89B GPR3 POLD2 TUFM UBXN1 RPL15 PPP6R1 TMEM109 TRAP1 PLXNB2 SAP30BP C19orf33 UBTD1 ACAP1 PGP PEMT EIF3C MRPL41 ARFRP1
RPS27 MYDGF PAFAH1B3 RMND5B NINJ1 CCDC85B CYBC1 IMPDH1 PTRHD1 SEMA7A IL32 CDKL3 KLHDC3 GPNMB

Decreased expression (318):
CIAO2A, TPT1, GOLGA4, CLPTM1L, EIF1, CDS2, ZNHIT3, TPM1, GNAS, CDC50A, MAP1B, LRRC37B, VDAC3, TXNL1, RCCD1, TAF9, PAPSS1, MRFAP1, MCUR1, LSM6, RBMX, CAV1, PCMT1, RAB5IF, TARDBP,
VIM, SUPT20H, LSM3, IFNGR1, SELENOS, TFG, FSTL1, CEBPG, MSMO1, CBFB, PCDHGA1, S100A10, PRAME, RPL4, MAGEA1, SUPT4H1, PGK1, SKA2, VANGL1, RTL10, ADGRD1, RTRAF, CMTM3, BTN3A3, MBTPS1,
EID2B, TPST2, TOR1A, HNRNPA2B1, KTN1, SPCS1, CNPY2, SLC39A9, MAGED1, ACTL6A, AKIRIN1, PTS, MYL12A, MPPE1, TUBB6, MPC2, SPARC, NTAN1, PDIA6, CDK2AP1, MRPL9, ARFGAP3, OSBPL9, LDHB, AJUBA,
ATP6AP2, VTI1B, URI1, CNN3, PCNX4, RGS10, SUMO2, CRYAB, OAZ2, TWSG1, B4GAT1, TMED10, TPST1, KRT10, DYNC1LI2, ARGLU1, MYO5B, PXMP2, C8orf58, DHRS2, XPC, GNL3, COPS9, PEBP1, ARL4D,
ELAVL1, MTHFD2, ACKR3, MKRN1, MTOR, ISCA1, COPS3, CCNG1, LGALS3, RSRC2, FTH1, ACTR3, MTERF1, LSM5, TYMS, RACGAP1, RPL9, MKRN2, TMSB10, CDC42BPA, SNRPD3, DUSP12, TMEM107, ARHGEF7, ERH,
WLS, CHORDC1, OSGIN1, CMSS1, TMEM219, CAP1, PIP4K2C, BEST1, HNRNPDL, HNRNPF, EID1, KMT2B, LIN52, RPS20, LGALSL, PRIM2, DNAJB11, C6orf62, COL4A1, ATP5MG, SMIM26, QRICH1, OSBPL10, RAN, MAK16,
PIN4, RPIA, ZNF655, PSMA1, ITSN1, CRLS1, DYNLL1, DPY30, GLRX5, ENC1, TCF19, TTC3, AMZ2, GALNT10, ACTN1, SVBP, ATP5PF, FANCF, ADH5, JAGN1, MLLT10, WDR41, ALDH3A2, TMEM59, TLE3,
NBEAL1, MARK3, GTF2A2, DNAJB6, ST13, SRSF3, PUM2, CERS6, KLHL42, ANXA5, GGCT, CNBP, ERO1A, SLC20A2, ZNF487, COA6, RBM3, HSBP1, MAP1LC3B, AFF4, NLRP2B, LANCL1, ERGIC2, RPS12, PRPF38A,
PRNP, NHSL2, ID1, BUB1, SPCS3, CTNNA1, HP1BP3, FHL2, HACD3, NEFL, COL13A1, BLOC1S6, RBPJ, BLOC1S5, FAM117A, COPA, C1orf21, RPL12, RPS8, PCYOX1, CDK5RAP3, FRMD5, GLS2, ABCD3, ALG2,
SCHIP1, SEPTIN5, NIPSNAP2, SRSF7, STMN1, UMPS, WTAP, ITGB1BP1, NAPG, CKAP4, SRFBP1, WWC3, VDAC2, EXT1, RXYLT1, SRSF9, SF1, PLEK2, PAPOLA, MED30, RBM18, ARHGAP11A, MIOS, TSPAN3, DNPEP,
HDAC1, NSG1, SENP5, RPL5, FNBP4, ARHGAP5, TPD52L2, PCBP1, STIL, SACK1D, POFUT2, RMDN3, CITED2, POTEF, TPM3, TRIM32, DUSP22, OSTC, INPP5F, CCN2, SEMA4F, SHQ1, AZIN1, ALKBH3, CHRNB1,
PPP1CC, C1orf52, RIMKLB, TMA7, DPH3, SEH1L, CXXC5, ZNF480, UBAC1, DR1, MCMBP, ZNF747, EIF2AK1, CNNM4, CNEP1R1, MYCBP2, BTG2, BORCS5, RHOBTB3, RLIM, SUMO1, LANCL2, FAM3C, ALDOC, TUBGCP4,
LUC7L2, AFDN, SRSF2, SEC61B, FBXL12, PLIN4, CYB5A, PLPBP, LFNG, LDHD, GLTP, EID2, IPO7, F2R, SETD2, PANK2, PCLO, DCLRE1B
